Organism: Homo sapiens
Source: Harmonizome dataset CM4AI KOLF21J CRISPRi Gene Perturbation Atlas
Set type: gene perturbation
Association: gene-gene perturbation associations by differential expression of gene A following perturbation of gene B
Measurement: gene expression by RNA-seq

Increased expression (101):
PTER, PM20D2, PIGM, TMSB4X, ANPEP, RAP1GAP, FTCD, APLP2, RNF19B, TNK1, ATRIP, KIF26A, HSPA1A, EPHA7, EAF2, CHGA, HEXIM1, ATP7B, SLC7A14, NR2F6, ATP13A2, PAAF1, ZNF597, MS4A4A, FLT3,
EPS8L1, ZNF780A, ADCK5, ZNF14, BTN3A2, C14orf132, ZBTB9, SOX8, RPS14, POLR2B, FAM13C, ARC, TRMO, FAAP100, EEF1AKMT4, INKA1, GARIN5A, WASHC1, RNF144B, CLDN19, PHKA1, PDE1A, ZNF687, SPATA21, HIP1R,
MNMIP1, OTUD1, RSU1, MAP2K5-DT, CDC50B, FOXO6, RPS6KL1, PAPPA, DNAJC27, CD177, CTF1, ATAT1, KLHL9, NRK, ERMAP, SNX33, MUC19, TYSND1, LIN7B, BMPER, SLC22A2, ZNF829, ZFYVE19, TBX19, CDKN1A,
KAT5, SPN, TRAF3IP2, HIC2, RYR2, ORAI3, SLC25A40, DSTYK, ZNF395, MAST1, EFS, ZNF747, MARCHF3, RFX8, ELN, CSNK1G2, FHIT, BICD1, TAFA2, LRMDA, ZFYVE28, AGFG1, CKS1B, TRIB2, TMEM47,
H2AZ2

Decreased expression (94):
TOP3A, KRR1, KATNIP, ACAD9, ZNF724, KCTD10, KDM5C, NUDT22, HSCB, ZNF680, NMRAL1, ZNF20, ATXN10, CD200, SRF, LRFN5, HDX, ZDHHC11, NCSTN, ZCCHC2, PPTC7, NUDT4, LUC7L2, ZNF462, SLC35G2,
THAP5, NXPH2, MERTK, RBBP8, GSPT2, DMAC2L, ERO1A, ALDOC, APH1B, DARS2, MOSPD1, RMP24, TAPBP, HSPA12A, ANAPC16, AIM2, TIMM10, MAPDA, PI4K2B, CCDC91, RNF40, SLC35D2, H2AC14, FKBP15, ZNF786,
ZNF532, EXOSC2, TM9SF3, JMJD6, HAGHL, FAM20B, SPATA2, TRAPPC6B, SPRED1, DCPS, EDC4, ZNF418, DYNC1I1, UPF3A, RPE, PFKFB4, ZNF44, TFCP2, PDE8B, FN1, C6orf89, SHF, CA11, ADAMTS20, GTF2I,
IRAK1BP1, GOSR2, ATAD2, WWC2, ALKBH1, PCOLCE, CAVIN3, PRSS16, SPTBN2, LRRC40, NFU1, CLCC1, NUP54, BCAS3, BCL2L1, DCAF16, RAP1GDS1, HEATR5A, RIMS2

Set: CENPA
centromere protein A. Centromeres are the differentiated chromosomal domains that specify the mitotic behavior of chromosomes. CENPA encodes a centromere protein which contains a histone H3 related histone fold domain that is required for targeting to the centromere. CENPA is proposed to be a component of a modified nucleosome or nucleosome-like structure in which it replaces 1 or both copies of conventional histone H3 in the (H3-H4)2 tetrameric core of the nucleosome particle. Alternative splicing results in multiple transcript variants encoding distinct isoforms. [provided by RefSeq, Jul 2008] (NCBI Entrez Gene Database, 1058)
